HNF4A knockdown 96h HA1E
Homo sapiens, Enrichr library L1000 Kinase and GPCR Perturbations

Set type: genes differentially expressed after knockdown, knockout, mutation or overexpression of the named gene
Resource: https://clue.io/

Up-regulated or higher (300):
ABCF2, ACE, ACKR5, ACOX1, ACR, ACRV1, ACTA2, ACTL7B, ADAM20, ADAM7, ADCY9, ADGRB3, ADGRG1, ADRA1A, AGAP2, AGFG2, AKAP4, ALDH1L1, AMN, ANKS1B, APOO, ARFGAP1, ARHGDIG, ARL2BP, ARL4D,
ASIC3, ASMTL-AS1, ATF5, AVP, AZGP1P1, B9D2, BRS3, C14ORF56, C6orf120, CACNA1B, CACNA2D3, CAPN11, CBX8, CCDC30, CCDC70, CCT8L2, CDHR2, CDKL2, CEACAM6, CEP250, CHRNB4, CHRNE, CLCN2, CMKLR2, CNOT3,
COQ8B, COX10, CREBBP, CRHR1, CSDC2, CSTF2T, CT62, CTAGE1, CYLC1, CYP19A1, CYP2B6, DDX28, DDX4, DIAPH3, DKKL1, DNAAF8, DNAJC16, DNAL4, DPF1, DRICH1, DYRK1B, E2F2, EEA1, EEF1A1, EFHD2,
ELOC, ELSPBP1, EMC1, EVX1, EXOSC5, EXTL1, EYA3, F11, FAM106A, FAM204A, FAM76A, FBRS, FBXL14, FBXO22, FFAR3, FGF22, FKBP6, FLJ20712, FOXD2, FOXP3, FSCN2, FUT2, GDF5, GIPR, GLRB,
GMEB2, GPR135, GPR157, GPR162, GPR45, GPR75, GPX5, GRIN2C, GUCY2F, H2AC4, H2BC13, H3-4, H4C7, HNRNPUL1, HOXA2, HP, HS3ST3B1, HYDIN, ID2, ID2B, IFNA21, IFNA6, IFT70A, IKZF2, IL1RAPL2,
INHA, INPP5B, IQCK, IRF5, IRS4, IVD, IZUMO4, KAZALD1, KAZN, KCNC2, KCNC4, KCNJ10, KIAA1549L, KIF25-AS1, KLF11, KRT19P2, KRT84, LAMA1, LDHAL6B, LFNG, LGALS13, LHX5, LIM2, LINC02249, LOC257152,
LOC284244, LOC441204, LOC729164, LOC79999, LPAL2, LRRC36, LYZL6, MAML3, MAPK4, MCF2, MEF2D, MLLT10, MOB3B, MSH4, MTNR1A, MTNR1B, NEU2, NKX2-5, NPFFR1, NPHP4, NR5A1, NYX, OARD1, OPCML, OR2J2,
OR3A3, OR6A2, OR7A10, OR7A17, OR7C1, OR7E24, OVOL1, OXCT2, PBLD, PCDHGA11, PCDHGA9, PDE12, PDE4A, PDE7B, PDHA2, PFN1, PGAP4, PGK2, PHF20L1, PHLDB1, PIWIL1, PKD2L2, PKIG, PLA2R1, POFUT2,
POLR2C, PPP5C, PPP6R1, PRDM16, PROZ, PRPF31, PRPS1L1, PTPRJ, QKI, R3HDM1, RAP1GAP, RASAL2, RBM28, RBMXL2, RFX1, RHBDL1, RNF17, RNF32, RORB, ROS1, RPGRIP1L, RPL18, RPL35A, RPL5, RPL7,
RPL9, RPS28, S1PR2, SAA3P, SACK1E, SAP30L-AS1, SCRN3, SEC14L3, SHCBP1L, SIGLEC8, SIPA1L3, SLC12A3, SLC22A6, SLC25A42, SLC49A3, SLC5A12, SLC6A12, SLC6A2, SOCS6, SOCS7, SOX15, SPATA2, SPN, SRCAP, SSRP1,
SSTR4, SUPT20H, SYNE2, TAF6L, TAOK2, TBCD, TCF20, TGFBRAP1, TGS1, TIMM10B, TK2, TLE6, TLX1, TMEM177, TMEM212, TMEM59L, TMLHE, TNFRSF13B, TPT1, TREH, TRIM3, TRPC7, TSKS, TSSK1B, UBE2W,
UPF2, URB1, USP29, USP6NL, VAV3, WAPL, XYLB, ZBED4, ZBTB6, ZBTB7B, ZBTB7C, ZC2HC1C, ZC3H14, ZFP64, ZFR, ZFR2, ZIC4, ZNF274, ZNF35, ZNF551, ZNF576, ZNF613, ZNF696, ZNF787, ZNF813

Down-regulated or lower (300):
ACAD10 ACAT2 ACHE ACSM1 ADAMTS13 ADAMTS8 AFF3 ALOX12B ALOXE3 AMBN AMELY ANGPT4 ANGPTL3 ANKHD1 ANP32CP AOC4P AP4S1 APAF1 ARR3 ASMT ATAD5 ATP6V1D ATP6V1E1 AVPR1A BAZ2B
BCAP29 BID BLMH C1orf159 C22orf31 CACNG1 CARD14 CASP8AP2 CBL CCDC92 CCL25 CCN1 CCN2 CD1C CDC16 CDK2 CEACAM4 CEBPE CEMIP2 CGGBP1 CHAF1A CHAT CHRM4 CHRM5 CLK2
CMA1 CNGB3 COMMD9 COQ3 CTRC DCAF8 DDAH1 DDX47 DGCR8 DGKE DHFR DIAPH2-AS1 DLL3 DNM2 DRC11 DSN1 E2F1 EBI3 EBLN2 EDAR ELAC1 EMC3 ERBB3 ERP44 ESS2
EXOC1 EXOC3 EXOG FAM120C FAM149B1 FBP2 FBXO5 FER1L4 FGF6 FGL1 FHIP2B FLJ11710 FLJ13224 FOXA2 FRMPD1 FST G6PC2 GAST GBX2 GEMIN2 GINS4 GJA8 GLMN GLRA1 GMNN
GNAI2 GNPAT GOLGA6A GPR32 GPR50 GRM4 HACL2 HFE HIVEP3 HOXD12 HTR3B HTT HYI ICA1 INPP4A JAK3 KCNE1 KDM4C KHDRBS2 KIF24 KIT KLHL12 KLHL22 KLHL35 KLK15
KNTC1 KPNA5 KRI1 KRT85 KRTAP5-9 LARGE1 LHPP LIG3 LILRA5 LIMD1 LIN37 LMF1 LMF2 LMX1B LOC145678 LOC254896 LOC729799 LRRFIP2 LSS LTC4S LTN1 MAGEC3 MAPK1 MBD3 MCM10
MCM3 MCPH1 MDH1 METTL13 METTL3 MGAT1 MGAT3 MRAS MRE11 MT4 MTERF4 MTMR3 MTMR8 MYL9 MYO9A N4BP2L2-IT2 NAGLU NDUFA9 NDUFAF5 NENF NLRP1 NMBR NOCT NR2C2 NRBP1
NSD1 ODR4 OFD1 OPTN OR2H1 ORC5 P2RX3 PACS2 PAIP1 PANK3 PCYT1B PDIA6 PKMYT1 PKNOX1 PLA2G3 PLCG1 PLEKHO2 PNLIP POLE POLR3G PRAMEF10 PRAMEF11 PRIM1 PRKRIP1 PRKY
PRMT2 PRSS1 PSMB2 PSMC3IP PTPN2 QPCT RAB30 RAB3GAP2 RAD51B RAD54L RASA2 RBM19 RBM5 RECQL5 RND3 RPA2 RPN1 RXFP3 SCN5A SCUBE3 SDC1 SEC24C SFSWAP SGCA SGCD
SH3BP2 SH3TC2 SIL1 SIN3B SKIC3 SLC11A2 SLC14A2 SLC30A5 SLC66A1 SLC6A11 SLC9A7 SLCO1B1 SMARCAL1 SNCG SNX2 SOX2 SPOUT1 SREK1 SRSF5 SSTR5 ST8SIA2 STAG1 STEAP1 STRADA STX17
SUZ12 SYDE1 SYNGR4 TADA3 TAF1A TDRKH TEDAR TIMELESS TM9SF1 TMCO1 TMSB15B TNRC6B TP53AIP1 TP53BP2 TPM1 TRAFD1 TRBV10-2 TRGV5 TRHR TRIM26 TRIM58 TRIM62 TRIP11 TRMO TTC21B
TTLL3 TTLL5 TUB TUSC2 UCN UNC45A UPK3A USP21 UTP18 VCL VIPAS39 WDR59 WIF1 WNT10B WNT6 WNT8B XPO4 YIPF1 YJU2B ZDHHC17 ZKSCAN3 ZNF197 ZNF460 ZSWIM8 ZWINT
